CRCGN012_HEPG2_24H:O14
Homo sapiens, Harmonizome dataset Carcinogenome Chemical Perturbation Carcinogenicity Signatures

cyclopentanone oxime 20.6 um perturbation at 24 h in HEPG2 (Carcinogenome)

Set type: small molecule perturbation
Association: gene-small molecule perturbation associations by differential expression of gene following small molecule perturbation
Measurement: gene expression by L1000 assay

Increased expression (19):
- PPARG (peroxisome proliferator activated receptor gamma)
- MOK (MOK protein kinase)
- UBQLN2 (ubiquilin 2)
- CIAO3 (cytosolic iron-sulfur assembly component 3)
- GPER1 (G protein-coupled estrogen receptor 1)
- PRKCH (protein kinase C eta)
- ABCC5 (ATP binding cassette subfamily C member 5)
- CHN1 (chimerin 1)
- RPP38 (ribonuclease P/MRP subunit p38)
- LCN2 (lipocalin 2)
- VAV3 (vav guanine nucleotide exchange factor 3)
- RXYLT1 (ribitol xylosyltransferase 1)
- TBXA2R (thromboxane A2 receptor)
- ADH5 (alcohol dehydrogenase 5 (class III), chi polypeptide)
- LPAR2 (lysophosphatidic acid receptor 2)
- SIRT3 (sirtuin 3)
- VPS28 (VPS28 subunit of ESCRT-I)
- CEBPZ (CCAAT enhancer binding protein zeta)
- NR1H3 (nuclear receptor subfamily 1 group H member 3)

Decreased expression (13):
- DNM1L (dynamin 1L)
- PPP2R3C (protein phosphatase 2 regulatory subunit B''gamma)
- MRPS2 (mitochondrial ribosomal protein S2)
- KDM3A (lysine demethylase 3A)
- DHRS7 (dehydrogenase/reductase 7)
- HERPUD1 (homocysteine inducible ER protein with ubiquitin like domain 1)
- CDC20 (cell division cycle 20)
- TLE1 (TLE family member 1, transcriptional corepressor)
- IARS2 (isoleucyl-tRNA synthetase 2, mitochondrial)
- OXA1L (OXA1L mitochondrial inner membrane insertase)
- ERBB2 (erb-b2 receptor tyrosine kinase 2)
- PRPF4 (pre-mRNA splicing tri-snRNP complex factor PRPF4)
- STAT1 (signal transducer and activator of transcription 1)
